# CRCGN015_HEPG2_48H:H24

Organism: Homo sapiens
Source: Harmonizome dataset Carcinogenome Chemical Perturbation Carcinogenicity Signatures
Set type: small molecule perturbation
Association: gene-small molecule perturbation associations by differential expression of gene following small molecule perturbation
Measurement: gene expression by L1000 assay

CH-223191 11.21 um perturbation at 48 h in HEPG2 (Carcinogenome)

Increased expression (22):
SNAP25 BTK MTHFD2 INPP4B FCHO1 PRKCH TRIB1 ZFP36 MILR1 EPN2 TRIB3 BAD ARHGAP12 UBE2A TSTD1 SQSTM1 CRELD2 LRPAP1 INPP1 FAM193A CNTN1 DEPDC5

Decreased expression (43):
KDM3A, PUF60, PECR, PSMD10, ZNF274, HPRT1, PCCB, NELFCD, RPS4Y1, PDLIM1, GNAS, CASP3, RHOB, PDZD2, UBE2C, PGAM4, FAIM, NGRN, CXADR, CDK2AP1, HIRIP3, STMN1, CEP70, EVL, ZBTB35,
ATP5F1E, SAP30BP, S100A7, EXD2, CHCHD2, RPL38, MKS1, LMAN2L, DBR1, TPMT, POMGNT1, SHFL, RTF2, GPC4, GOT2, TRAF6, UBC, ADA
